# SUCO

Organism: Homo sapiens
Source: Harmonizome dataset CM4AI KOLF21J CRISPRi Gene Perturbation Atlas
Set type: gene perturbation
Association: gene-gene perturbation associations by differential expression of gene A following perturbation of gene B
Measurement: gene expression by RNA-seq

SUN domain containing ossification factor.  (NCBI Entrez Gene Database, 51430)

Increased expression (208):
TMIE, OR2B6, SLC25A45, SH2D6, CCL5, AADACL4, DSG3, PAX7, SLC16A8, FAM90A1, DCAF4L1, UGT1A8, OR2A7, TBX22, ENPP6, COL20A1, LILRA6, SCGN, IGFL3, CELF6, PLIN1, CSMD3, CEP295NL, LRG1, TMC3,
AIPL1, GSTT2, TSNARE1, ABCA4, GAD1, PNLDC1, NR4A2, SGCG, ZNF467, SPINK13, GABRA6, GPR26, GIMAP4, THRSP, OR1L6, PSCA, TRIM42, OC90, RIMBP3C, PODN, VIT, SPMIP10, PLAAT2, TOMT, SMIM41,
H3C1, CCDC9B, DEFB108B, UNC93A, ST6GALNAC2, PNLIPRP1, CABCOCO1, SMIM31, SPMIP9, LOC114841035, ZC3H11C, TEX50, FAM237A, PPIAP39, RPS21-DT, GREP1, SMIM35, SIM1, RHCG, STX11, GLIPR1L2, S100G, EXOC3L1, SPATA31G1, ADGRG1,
TLR8, CD79A, TNFRSF19, IRF4, SAA1, GTSF1, FOXN4, TAF9B, IQCF1, LY6H, KCND3, FH, OSTN, NPIPB7, PGA5, CLDN2, ZFP92, TCEA3, LY9, CTSW, BRDT, PGR, KCNC2, TOPAZ1, ECM1,
ALOX5AP, SLA, ABCA13, FAIM2, PCDHAC2, ACTR3C, SEL1L2, ANKRD53, ZNF541, POF1B, CYP24A1, BCO1, TAT, CRHR1, SPATA9, C2CD4B, ENTPD2, MAB21L1, BAIAP2L2, NIPAL4, CHRNA6, GLOD5, PRSS57, AMN, DPRX,
GH2, OTP, CASQ2, CLNK, CCDC70, C4BPA, NEUROD2, PASD1, ZPBP, SPINT4, OTX1, RIIAD1, OR6B1, ISLR2, PITX1, CFB, RHOV, SLC36A3, SOST, TMEM215, AHSG, TRAF3IP3, CXorf58, KCNH3, A1CF,
ADRA1B, GRAPL, TGM3, AMDHD1, PRAP1, SHBG, AQP1, PCDH20, WNT2, ANAPC10, BCAP31, POLR1E, PDZD7, GAB3, SMTNL2, RPL39, TMEM254, ACTR2, UQCRFS1, TRIM37, PRAG1, FIGN, HSD11B1, FGF16, FGF13,
C6orf62, SOS2, SLC33A1, A2ML1, PROC, FER1L5, MRPS9, MAPK3, GTF2H3, EPB41L1, MRTFB, CASD1, LRRC17, KDR, NAALAD2, NRDC, COMMD1, TLE5, DNAJC18, OTUD7B, C10orf95, TP53INP1, CTPS2, GDAP1L1, ORC6,
NELFB, TMX2, EXTL3, RGMB, CEP76, RPL37, UBE2G1, CNIH3

Decreased expression (91):
P4HA2, AARD, ZNF546, PAH, HDAC11, OTOG, QRFPR, GTPBP2, CERS5, VPS26B, H2BC21, PANK4, ADAMTS9, GLB1L, IL15RA, FXYD3, CCR10, SYCP3, PLCXD3, BMP8B, MTTP, RNASE1, ZRANB1, AKAP3, INHBC,
HIPK4, ZBTB32, SYTL3, TEX53, TNNI3K, TFF3, WFDC1, KRT86, TEKT3, AQP3, TRPA1, HAL, GOLGA6L10, GPX2, TNFSF13B, NIBAN3, IFIH1, HTR1E, ARHGAP11B, FRRS1, CCAR2, ZSWIM6, QRSL1, INPP4B, NRG2,
CYB5A, DONSON, ME3, TFAP2C, PLA2G15, RHOD, PHKG2, H1-10, DHX35, SMS, POC5, HMGN2, TLL2, SEC61A2, TMEM163, TM2D2, IARS1, RASD2, NNAT, CUL9, SEMA5B, TMEM231, TOPBP1, COL4A6, TIMM23,
COX5A, DENND4B, REL, PEX7, ODC1, MRPS7, PRDX2, PROM2, ARHGEF25, ARMCX5, PPP1R9B, ZNF517, BRD8, APBB2, LDB1, NKIRAS2
